# CPC005 A375 24H-thapsigargin-10.0

Organism: Homo sapiens
Source: Enrichr library LINCS L1000 Chem Pert
Set type: genes differentially expressed after treatment with a drug or compound
Resource: https://clue.io/

Up-regulated or higher (170):
AAMDC, ABHD2, ACP1, ACP2, ADCY2, ADRA1A, AGO2, AKR1C2, AKR1C3, AKT1, ALDH7A1, ALG12, ALG8, ALOX15, ANP32A, AOX1, AP2S1, APOE, ARHGAP19, ARHGAP22, ARHGAP28, ARHGEF3, ARID5A, ASB4, ASCL1,
ASRGL1, ATP5PD, BAP1, BBLN, BCL2L14, BCL6, BCR, BMAL1, BTF3P11, C5, CACNG4, CAV2, CAV3, CBLL1, CCDC144A, CCHCR1, CCL25, CCND1, CCR9, CD177, CDC40, CDC42EP1, CDH3, CDHR1, CDKN2D,
CEBPD, CEP76, CEP83, CH25H, CHMP1B, CHST5, CNPY2, CNTN1, COL8A2, COLGALT2, CORIN, CORO1A, CPD, CREBL2, CRLF2, CROCC, CRTC1, CTRB2, CZIB, DBH, DCAF10, DCUN1D4, DDX31, DENND2D, DLGAP4,
DNMT3L, DOCK9, DPT, DRD2, DSE, DSG1, DYNC2LI1, EDA, EDEM3, EHD1, EHMT1, EI24, EIF3J, ENSA, EPN2, EPOR, ERLIN1, ESR1, EZH1, FBP2, FBXL12, FBXO9, FOXRED2, FSCN1, FUS,
GABRA3, GAPDH, GAR1, GCFC2, GDI2, GLO1, GOSR1, GPD2, GREM2, GRID2, GRIK1, GRSF1, GTF2H3, GTSE1, H2BC8, H4C1, HCRTR2, HDAC1, HLF, HNRNPH2, HSD17B11, IL16, INF2, JPT2, KIF15,
KLHL21, KPNB1, LIMCH1, LMX1B, MAGOHB, MCOLN1, MNAT1, MTCL1, MTERF3, NEUROG3, NOL3, NPM3, NR0B2, NUDT2, P4HA2, PCDH7, PLS1, POLE2, PPARG, PROS1, PSORS1C2, PTMA, RAD50, RPA2, RPS5,
RRAGA, SDHAF3, SGF29, SIGLEC8, SLC25A13, SLC27A3, SMNDC1, SPICE1, SSBP2, STAT3, STIMATE, TCERG1, THAP11, TMEM39B, TPM1, UBE2C, UBQLN2, UNC93B1, YJU2, ZNF365

Down-regulated or lower (200):
ACTR5, COL4A6, CAPNS1, CRISP3, EPB41L1, CRB1, ATP6V1D, PCM1, ASB1, P2RY2, AURKA, FOLH1, CREBBP, FRAT2, GPLD1, SACK1E, ELMO1, NAV2, CES3, CNTLN, CD47, IL1R1, GRK3, OXCT1, TDRD3,
SYNRG, ASAP3, WASF3, RPL23AP7, CYP1A1, POU4F2, COL10A1, ATP5MJ, DEGS1, ADCY1, APPBP2, ARMC8, BBLN, APLP1, CCHCR1, FLAD1, OXA1L, ST6GALNAC2, ADAM5, CNIH1, CD86, CNPY2, ARHGEF10, ARSB, PLSCR1,
CDC14A, COMMD8, FDFT1, CHRNA4, DAXX, RALA, MTA1, LILRA6, CAPRIN1, PRUNE1, GTF2A1, AP4S1, TFDP1, PEBP1, COX7A2, AJAP1, GML, OR10J1, CCZ1, BCLAF1, CYP2C9, DCAKD, LSR, CLN3, PUF60,
GABRG2, APAF1, MYL9, HUNK, ACSBG1, AMH, DRAP1, CCDC40, EGFR, GPX7, RADX, ADGRB3, TIMM17B, DUSP3, ARL1, KIFBP, IKBKE, FBXW10B, DLX4, FUBP1, GUCA2B, LRRC41, RAC2, ATP8B4, FRAT1,
PUM2, FLJ11292, FCAR, TGFBR2, DSCC1, FGFR2, DYRK1B, GABRR2, RPN1, DNPH1, PTPRC, POU4F3, FUT2, GFI1B, GPATCH3, COA1, IGF1R, NENF, CHML, CRK, FAM182B, CD84, ACOT13, NPRL3, HUS1,
ITGB5, AHCYL2, APLNR, CDC25A, ECEL1, HTR3A, GNAT1, CDC16, ANKRD36BP2, HNRNPC, EPHA4, ERG28, FGF18, ART3, IFNA14, ZC2HC1C, H2AC4, CYP2D6, FERMT2, CDKL5, COPE, BABAM2, TLCD3A, CACNB1, BCL6,
GUCY1A2, APOA1, EIF4G1, LHCGR, DPF2, PIGB, FXYD3, ACRV1, GABPB1, CCNC, ADGRE3, GATA2, CD6, ENOPH1, BTN3A1, COL5A1, CNOT4, PGM1, AP1S2, HROB, ALOX5AP, ACKR4, H2AC6, CADM4, GINS3,
CENPA, COX5B, ARHGDIB, DBN1, CTRL, DNAJC1, H2BC5, CDK10, RPL39L, KCNN2, ARHGAP26, SMYD3, CCDC33, NT5DC2, NPAS2, DLD, STAT5B, ACTB, CLEC5A, BCAR3, CENPC, GK, PPIG, ITGA2, JMJD6
